Gene list: Genes Down-Regulated In The Liver Of zQ175 Neo- Mice Vs WT GSE123657
Species: Mus musculus
Database: Enrichr library HDSigDB Mouse 2021
Study: GSE123657
Set type: gene signatures collected for Huntington's disease research
Resource: https://www.hdinhd.org/

Genes (76):
Slc45a3, Ddx24, Prox1, Naa40, Lgalsl2, Loxl4, Agpat2, Nek4, Clpx, Smo, Spon2, Slc30a10, Cd164, Slc16a6, G3bp2, Itga5, Ston2, Asap2, Nectin1, Mad2l2, Ppp1r3c, Cx3cr1, Ahr, Slc34a2, Lad1,
Mlh3, Frzb, Mrm2, Dexi, Msantd4, Caprin1, Xtbd1, Tank, Grk5, Tubb2a, Hsd3b7, Rfxank, Plat, Blcap, Plxnb1, Gemin5, Tubgcp6, Mreg, Cldn1, Rufy2, Hdhd3, Intu, Adamtsl2, Ppard, Wdr19,
Slc16a1, Tube1, Itpk1, Dtx4, Qsox2, Mrps2, Dr1, Nt5m, Htt, Tyw2, Slc25a45, Leprotl1, Arhgap24, Npas2, Pdgfc, Dnmt3b, Insig2, Atraid, Mcm4, Abitram, Ift81, Zbtb5, Lrig2, Nscme3l, Usp38,
Ankrd46
